Set: AHR MUT MOUSE GSE44715 CREEDSID GENE 1467
Species: Mus musculus
Database: Enrichr library TF Perturbations Followed by Expression
Study: GSE44715
Set type: genes differentially expressed after knockdown, knockout, mutation or overexpression of the named gene
Resource: http://www.ncbi.nlm.nih.gov/geo/

Up-regulated or higher (299):
Grp, A4galt, Aard, Abce1, Ackr1, Adam17, Adgre5, Adk, Adrb2, ADSS, Ahsa1, Amigo3, Anp32e, Anxa1, Anxa2, Anxa3, Apoe, Arhgap45, Arhgef39, Arl11, Arl2, Arl5a, Arl8b, Armcx2, Aspm,
Atg16l1, Atp13a2, Atp5mc2, Atp6v1b2, Atp6v1e1, Atp8b1, Aurka, Bcar3, Bex3, Bhlhb9, Bzw2, C2, Cpb1, Cat, Ccdc126, Ccl1, Ccl7, Ccnb1, Ccr5, Cct7, Cd300lb, Cd74, Cd81, Cdc20, Cdca2,
Cdca3, Cdca7, Cdr2, Cenpa, Cenph, Chaf1b, Chst11, Chst8, Cisd1, Ckap2l, Clec4d, Cmtm7, Cntnap2, Cox7a2l, Coxfa4, Ctsd, Ctss, Cul4b, Cul7, Cyria, Dars2, Dcakd, Ddc, Ddx25, Dlg3,
Dok2, Dusp2, Dynll1, Ebi3, Eci1, Ednra, Eef1g, Eef2, Egr2, Ehd4, Elovl1, Enc1, Eomes, Epdr1, Erh, Esco2, Etfb, F13a1, Fam221a, Fam3c, Ffar2, Fkbp9, Flnb, Fndc4, Fosb,
Galnt3, Gask1b, Gdf15, Ghitm, Glipr2, Glrx5, Gltp, Gmpr, Gp5, Gpx1, Gpx3, Grtp1, Gusb, H2ac11, H2ac20, H2ac7, Hdc, Hirip3, Hmgn1, Hmgn3, Hmox2, Hsd11b1, Hsd17b10, Htatsf1, Htr1b,
Dap, Idh1, Il18r1, Il1b, Inka1, Iqsec3, Itgb2, Itpr1, Khsrp, Kif22, Kif2c, Kpna2, Krt86, Lamp1, Lgals1, Lgals3bp, Lmnb1, Lpl, Lrrc4, Lsm10, Lsp1, Lst1, Mad2l1, Magee1, Meis2,
Hgf, Mid1ip1, Mkx, Mmp12, Mrpl17, Mrps30, Msmo1, Psap, Mthfd2, Mtrex, Nans, Nckap1, Nfe2, Ngfr, Nipa1, Nmb, Nr2f6, Nrgn, Nrn1, Nrp1, Nt5c3, Nup93, Oat, Orai1, Otud6b,
P2rx1, Paics, Pbk, Pcbp1, Pcbp2, Pcna, Pde8a, Pdzk1ip1, Pf4, Phlda1, Pik3cb, Pip5k1b, Pla2g7, Plau, Plk1, Plrg1, Poln, Ppid, Ppif, Ppp2r1a, Prc1, Prg2, Prim1, Prmt1, Prtn3,
Psenen, Psmd14, Psmd8, Ptgs1, Pycr3, Rab11fip5, Rab2a, Rac2, Ramp1, Rapsn, Rbks, Rbm38, Rbm43, Rbp1, Retreg1, Rfc5, Rpia, Rpl13a, Rps5, Rrm1, Runx1t1, S100a8, S100a9, Scand1, Sdsl,
Sec11a, Sec13, Sec14l2, Sec23b, Sel1l3, Serp1, Sgk1, Spp1, Sh3bgrl, Siah2, Skap2, Slc19a2, Slc20a2, Slc2a1, Slc6a12, Slc6a13, Slpi, Smarca1, Smpdl3a, Acat2, Sod2, Sord, Sort1, Spcs3, Spink2,
Spink4, Sppl2b, Srm, Srsf9, St3gal1, St3gal5, Sucnr1, Sugp2, Syn2, Tagln3, Tek, Tfb2m, Tfg, Tfrc, Tgfbi, Tgm2, Tlr2, Tm9sf3, Tmem11, Tmem14c, Tmem176b, Tmem263, Tmem86a, Tnf, Top2a,
Tpsab1, Tpx2, Trib2, Trpc6, Tsen15, Tspan32, Ttll12, Tubb4b, Tubgcp2, Twf2, Twist2, Uap1, Uba2, Ube2c, Ubl7, Uchl3, Unc13b, Vdac3, Vegfb, Wfdc12, Wtip, Xpr1, Ywhaq, Zfpm1

Down-regulated or lower (238):
Aatk, Adora2b, Akap8, Aldh3a1, Aldh3a2, Aldoa, Ank1, Ankrd10, Anpep, Anxa5, Ap3d1, Aqp9, Arhgap20, Asb2, Asphd2, Atosa, Atp10d, Avil, Bst2, Btg1, Cadm3, Calca, Capn2, Ccdc107, Ccdc32,
Ccl4, Ccnd2, Ccndbp1, Ccnl1, Cd244a, Cd274, Cd34, Cd53, Cd69, Cd9, Cd93, Cd96, Cdkn1a, Chmp1b, Chst1, Chst15, Chsy1, Cic, CKMT1A, Clec2d, Cmtr1, Csf1, CSF2RBP1, Ctse, Ctsg,
Cx3cr1, Ahrr, Cyp1b1, Cytip, Cyth3, Dbp, Dcaf5, Ddx41, Dennd1c, Dennd6b, Dtx3, Dusp1, Elovl5, Emb, Emp1, Errfi1, Fam76a, Fau, Fermt2, Fgl2, Fkbp5, Fli1, Flii, Fxyd5, Galm,
Glo1, Gngt2, Golga3, Gpr137, Gpr141, Gpr146, Gpr176, Gpr65, Gramd4, Grm6, Gzmm, Hgfac, Hic1, Hif1a, Hk2, Hrc, Hs3st1, Hsp90b1, Hvcn1, Ide, Ifitm2, Il10ra, Il2ra, Ints1, Irs2,
Itgb7, Jaml, Junb, Jund, Kazald1, Klf13, Klf6, Klf9, Klhl17, Lat, Lbr, Lhfpl6, Lmo4, Lrpap1, Ltb4r1, Ly6e, Lztr1, Map2k1, Marchf8, Matk, Mdfic, Med28, Mettl23, Mgarp, Mif,
Mims2, Mmp7, Mocs2, Mon2, Mrpl40, Msn, Mta2, Mtrf1l, Mtss1, Myadm, Myh9, Myo9b, Nceh1, Ncf4, Ncor1, Ndufa9, Nedd9, Nfkbiz, Nlgn2, Noct, Nxpe4, Osgin1, Pank2, Papss1, Pcf11,
Pdgfa, Pecam1, Per1, Phactr4, Pigz, Plekha2, Plgrkt, Plscr1, Polr2k, Ppa1, Ppp1r15a, Prdx5, Pxdc1, Rap1gap2, Rell1, Rgs1, Rgs19, Rgs9, Rhbdd1, Rhbdl2, Rpl27, Rpp25, Rundc3b, Runx1, S100a6,
Samd9l, Satb1, Sav1, Sbk1, Scarf2, Sde2, Sem1, Sgpp1, Shisa2, Slc20a1, Slc23a2, Slc35a4, Slc35b4, Slc6a8, Slco2b1, Smarcc2, Smim15, Smim3, Snrnp200, Spint1, Sptssa, Sqstm1, Stau2, Stk17b, Stx4a,
Sult1a1, Tbc1d10c, Tbc1d8, Tbk1, Tesc, Tgfbrap1, Tiam1, Tjp1, Tmem126a, Tmem154, Tmem185b, Tmtc2, Tnfaip3, Tnfaip8, Lcp1, Tpi1, Traf7, Trim39, Tsen2, Tshz3, Tspan8, Ttc27, Tulp3, Tyrobp, Ubash3b,
Ubl3, Vezf1, Vpreb1a, Vps4b, Vwa5a, Vwf, Xpa, Xpo6, Zbtb2, Zc3hav1, Zfand2a, Zfp36l1, Zxda
